ZBTB7A (DataSet_03_380)
Homo sapiens, KnockTF

Method: differential expression after knockdown or knockout of a transcription factor or cofactor; direction is not given

Most changed genes, in the source's order (500):
TEX19 MIR186 FMO5 RPL23AP64 CMYA5 CCNI2 FGF19 MPL TGM3 RUNDC3A ABI3 CD164L2 LGSN ZNF442 EPHA7 CKLF MYADML2 ZNF570 FAM180B UBE2Q2P1 CATSPER3 SPACA4 SLC5A2 SLC25A21 PTENP1
ZBTB10 PRAM1 EFHB EXTL1 POU5F1P3 COL23A1 CGN DEMA1 XKRX CCL17 RRAD BGLAP RPL21P28 RNF222 ILK C9orf153 KEL FXYD3 MIR221 SH3GL1P1 TTC3P1 ZNF540 TMEM86A PLAC9 IL33R
CFTR LRP12 RGL1 IFNE LDHAL6B PCDHGB7 TRIM36 TSSK3 PCDHGA9 GALNT13 ADRB1 SAMD15 ZC4H2 CHRM4 FSD2 MLC1 TSPAN16 TMEM125 CACNA1I CPA5 BGN CBR3 PNPLA1 EBLN2 PVRIG
TLR4 GAST ACP5 SLC22A11 HIF3A ZNF117 SCARF1 OTOP2 CRYAB ABAT TOP3B ZFP42 TPTE SOX6 ANKS1B CHD5 KCNJ4 KCNT1 SNORD19 CCRL2 TAS2R14 C10orf62 C11orf42 NAALADL1 NAALADL2
MIR503 POLN CDH18 NOX1 SYNGR4 AKR7A2P1 TNRC6C SERF1A PCDHB12 ADORA2A ACRV1 RNF113B SPSB3 SCARNA6 GABRA1 TAS2R4 AMT CD53 TBX10 TMEM190 SCG2 CCDC146 SPAG17 SCRT1 RXFP1
NEK5 HPCA ARHGDIB FLT3LG CCR1 GHRL SNORA13 BCL2L10 CADM1 B3GAT1 PRSS33 DEF6 FAM24B PLAG1 NPC1L1 MIR27B AGAP5 GPRASP1 CLEC2D P2RY6 MIR4326 MIR3176 GRIK1 SLFN12 LRGUK
PYGM MATN3 PTP4A1 RGPD3 PCDHGA7 LRRC38 ADAM23 AUTS2 OR2A1 PRR4 MYB PON1 ACSL6 KCNJ10 NR3C2 SPIN2A POU1F1 C3P1 GET4 FCN3 LINGO2 IGFL4 ISM1 HOMER2 ESR2
THBS2 ANK3 NUDT3 GOLGA8IP DLEC1 TXNDC2 C16orf54 CIDEC SCUBE2 MYO1H CEACAM5 MEGF11 SNORD88A GLRB TBC1D3B MDFI MIR3192 LUZP2 ASB9P1 GJB7 CXCR6 FGD5 SLC4A5 SMPDL3B C2orf72
SHC3 FTH1P3 SIRPB2 SLC10A5 RSPH4A IGFN1 PSG6 CEP170P1 TAS1R1 NDST2 SNURF SLC31A2 ZNF208 PLA1A FAM157B ZDHHC1 ACRBP RPRM YPEL4 LGALS4 ANKHD1 RAD50 MDGA1 RGMA PDLIM4
HEY2 TXNDC5 KCNJ18 SH2D6 NBEAL1 DDR2 PCDHB8 RIMBP3B NID1 KIF12 SHPRH PAK6 ZNF573 PHF21B CHRNB4 TPSG1 PTX4 SP7 APBB1 SYT5 TPO UCHL1 C1orf146 CFHR3 DDX43
FBP1 MFAP4 OR2A7 ITPK1-AS1 PAGE2B ACHE ACY1 ZFR2 EPO HOXD11 ONECUT3 C6orf163 NRG2 PLEKHH2 LYPLA2P1 ACE GHRLOS TNFRSF8 GRK1 CAMK2B NFATC4 MYL3 SNORD62A GRPR MIR1972-1
SPMIP6 COX7A1 PNLDC1 APOD CLSTN2 ARHGAP8 POLR2I SPINK7 JAM2 SKOR1 GJB2 PCDHB10 GPR137C P2RX6P ANKRD53 CDRT4 SLC26A9 PCDHGA11 RYR3 MISO1 ESPNP IL2RG KCNQ1OT1 ARGFXP2 SNX16
IFITM5 ARID4A SCYL3 ZNF670 ZNF17 HOXC5 CORT PLXNC1 SNORD12B SLC25A41 CCDC87 NOTCH4 LINGO4 HSD17B14 SNORA11 MIR657 BTBD19 ZNF320 CDH3 RAPSN SNORD62B ST13P4 ZNF595 FAT4 C2orf15
SCTR ATP8A1 ARHGAP5 DDX53 HEATR5B SPINT1 PRKG1 TMCC2 ZNF831 INHBC PAIP2B ERAS APOC3 EGR2 UBASH3A BFSP1 SNX15 UCN FGFBP3 PTPRR ACTA2 TMEM82 GLIPR1L2 SLC25A18 FRMD4A
ZNF382 FOXD4L1 HMGN5 NMNAT3 GRM1 SCT CHRNE TXK KLHL38 LAMP3 IKZF2 SIRPA SNORA49 C5 MIR3682 ZNF20 CEND1 ARG1 SYN2 FCER2 SYCP3 MIR1276 BCKDHA HDHD2 SLC5A10
OSBPL6 SLC16A9 POU5F1P4 MYO1D STOX1 TTLL8 MIR573 SEL1L3 LILRA6 GNRH2 IL1R1 LDHB GXYLT2 C7orf57 MIR3178 ADAM33 PDGFD FCRLB GGNBP1 TAS2R31 MYH3 DOCK10 SGSM3 GLOD5 RUNX2
PSG1 WDR38 AKAP19 ZNF490 LAX1 GAS2L2 TCF4 CABP4 WNT3A ARHGAP24 CHRDL2 GRIN3A NEK10 ISL1 STRC CDC14C SGIP1 TFF1 PCDHGA12 RAB33A RECQL FGF17 CADPS2 BOLA2 SACK1B
INTU FLJ30679 TMEM220 OVOL1 MRPS28 TAC4 NPY6RP NGFR GPX3 FKBP6 CRYGS GAGE2A MAG LHX3 PATL2 ANGPTL7 MMRN2 COL8A2 IZUMO1 ZNF154 CHUK LTK SPDYE1 RAPH1 VWCE
BEND6 ATXN7 REL USP34 ATP6V0A4 AANAT RALBP1 FGD4 PPP2R2C UACA MIR3936 IGSF1 MAP3K1 SYP KMO SYN3 PSENEN SYTL3 ZNF879 NR5A2 TTC24 HBEGF PCDHB9 PKIB ALOX15
TNNT2 CYFIP2 NEUROG2 TCF7 SLC28A1 HSPA6 SCAMP5 ZNF890P HGFAC ARHGAP30 CECR2 MFSD2B C1orf162 CKMT1A SLC2A7 FAAH SAMD9 DSE CKMT2 ZNF749 MFAP3L SLC26A1 CACNA1F RNF169 PID1
